Organism: Homo sapiens
Source: Harmonizome dataset LINCS L1000 CMAP Signatures of Differentially Expressed Genes for Small Molecules
Set type: small molecule perturbation
Association: gene-small molecule associations by differential expression of gene following small molecule perturbation
Measurement: gene expression by L1000 assay

Increased expression (27):
- CDKN1C (cyclin dependent kinase inhibitor 1C)
- HMGA1 (high mobility group AT-hook 1)
- PRKCD (protein kinase C delta)
- HSPA1A (heat shock protein family A (Hsp70) member 1A)
- HSPA6 (heat shock protein family A (Hsp70) member 6)
- PFKFB3 (6-phosphofructo-2-kinase/fructose-2,6-biphosphatase 3)
- DDIT4 (DNA damage inducible transcript 4)
- ATF3 (activating transcription factor 3)
- HMOX1 (heme oxygenase 1)
- TUBB2B (tubulin beta 2B class IIb)
- ZFP36L2 (ZFP36 like 2 zinc finger CCCH-type)
- BTG2 (BTG anti-proliferation factor 2)
- BASP1 (brain abundant membrane attached signal protein 1)
- EGR1 (early growth response 1)
- WFDC2 (WAP four-disulfide core domain 2)
- CXCL8 (C-X-C motif chemokine ligand 8)
- 1060P11.3
- CYP1A1 (cytochrome P450 family 1 subfamily A member 1)
- CFD (complement factor D)
- JUN (Jun proto-oncogene, AP-1 transcription factor subunit)
- TUBB2A (tubulin beta 2A class IIa)
- MT1X (metallothionein 1X)
- KDM5D (lysine demethylase 5D)
- FOSB (FosB proto-oncogene, AP-1 transcription factor subunit)
- L1CAM (L1 cell adhesion molecule)
- PHKA1 (phosphorylase kinase regulatory subunit alpha 1)
- DDX3Y (DEAD-box helicase 3 Y-linked)

Decreased expression (29):
CDH11, RNF128, PAPSS2, RSAD2, SORL1, FLRT2, CACNA2D2, COL1A2, MAST4, H1-2, CD200, MTSS1, ACTR2, ITGA6, HPGD, NEB, C1orf116, HOPX, CHI3L1, PSPH, ADIRF, APOA1, SOX9, EIF5A, CCNA1,
TFPI, C6orf62, LPAR6, PPP1R3C

Gene list: BRD-K15166186_TL_HRAS27 BRD-K15166186_A375_6.0_h_10.0_um
